Stk40 Elevates C-Jun Mesoderm GSE125877 1
Mus musculus, Enrichr library RNAseq Automatic GEO Signatures Mouse

Study: GSE125877
Set type: genes differentially expressed between conditions of a GEO RNA-seq study

Up-regulated or higher (250):
Acer3, Acly, Acsl4, Actn3, Adam23, Adarb2, Adgrv1, Adm, Adnp, Ago2, Ajuba, Akap12, Aldoa, Aldoc, Anln, Ap1s3, Arhgap21, Arhgap32, Arhgef18, Arid2, Ark2c, Arl4c, Atad2b, Atp1b1, Atp2b4,
Azin1, Bcl2l11, Bicd1, Bnip3, Bptf, C77370, Cacng7, Cald1, Camsap2, Caprin2, Ccdc77, Ccdc88c, Ccn2, Ccp110, Cd24a, Cdh1, Cdk5r2, Cemip2, Cenpk, Cep83, Chd6, Chd9, Chek1, Chml, Clip1,
Col7a1, Cpt1c, Cracd, Ctc1, Cthrc1, Ddit4, Dok2, Dtna, Duxbl1, Efnb2, Egfr, Eif4a-ps4, Eif5a2, Ell2, Elovl6, Eml5, Eno1, Enpp3, Fads2, Fam43a, Fam98b, Fasn, Fbxo32, Fgf4, Fgfbp1,
Fkbp9, Fubp1, Fut9, Gadd45a, Gfpt2, Gja1, Gm10182, Gm10359, Gm12671, Gm2223, Gm3182, Gm3424, Gm8206, Grb10, Grik3, Gtpbp1, H2-Q6, Hdac1-ps, Hdac2, Hdgfl3, Hmgxb4, Hnrnph3, Hspa4l, Hspg2, Idi1-ps1,
Ift81, Igf2bp2, Igfbp2, Jakmip2, Jmjd1c, Kbtbd2, Kcnq3, Kdm4c, Kdm6a, Kdm7a, Klf10, Klhl7, Kmt2a, Kras, L1td1, Lin28b, Lpin1, Lrp2, Lrrc8b, Lrrc8c, Macf1, Mal2, Malt1, Map1b, Map2,
Map3k20, Mapk6, Mbtd1, Mcl1, Mdm4, Mef2d, Metrn, Mib1, mt-Atp8, Mtcl1, Mtcl3, Mxi1, Myef2, Myo10, Myo5a, Nanog, Narf, Nek6, Nfasc, Nhs, Nnat, Nod1, Nopchap1, Nxf3, Otx2,
Pcdh1, Pclaf, Pcyox1l, Pcyt1b, Pde3b, Pfkl, Pfkp, Pgap1, Pipox, Plekha1, Plekha5, Pold2, Polr3g, Pou3f1, Ppp1r14c, Prag1, Prph, Prps1, Prps2, Prrc2c, Prrg4, Psme4, Pten, Ptpn14, Ptprz1,
Pxdn, Qser1, R3hdm1, Ramp3, Rapgef5, Rassf3, Rbpms2, Rcn3, Rgs17, Rhobtb3, Rims2, Rnf207, Ror1, Rps27rt, Rragb, Sbf2, Scd1, Sema3c, Sema3e, Sema6a, Serbp1, Shisa6, Sinhcaf, Slc16a3, Slc27a2,
Slc5a5, Slc6a15, Slc7a3, Slc9a5, Smchd1, Smtn, Snap91, Sox11, Sox4, Spire1, Spsb1, Spta1, Srcap, Srrm2, Stat4, Sumo2, Supt16, Syne2, Tet1, Tiparp, Top2b, Traf3, Trib1, Txnip, Ubap2,
Ubr3, Ulk2, Ulk3, Unc45b, Upf3b, Usp44, Utf1, Utp14b, Vegfa, Veph1, Wasf3, Wdr86, Wnt9a, Wt1, Wwc1, Ybx3, Zc3h6, Zdhhc21, Zfhx3, Zfp318, Zfp462, Zfp521, Zic2, Zic5, Zrsr2-ps1

Down-regulated or lower (250):
2510009E07Rik, Abca1, Abcf3, Acta1, Acta2, Adprh, Adra2a, Aldh2, Alox15, Ap2m1, Apln, Aqp3, Arpc1b, Arpc4, Ass1, Atp5mc3, Atp5pf, Atp5po, Atp6-ps, Atp6v0c, Atp6v0d1, Atxn10, AU022751, Bex2, Bfar,
Bst2, Ca3, Cand2, Carhsp1, Cbr3, Ccdc120, Ccdc22, Cd248, Cd63, Cdc42, Cdip1, Cdkn1c, Cdx1, Cdx2, Cggbp1, Chmp2b, Ckb, Clcn5, Cnga3, Cnpy2, Col1a1, Col1a2, Crkl, Cstb, Ctsa,
Ctsb, Ctsd, Ctsl, Cyb5a, Cyba, Ddit4l, Dennd2c, Dgkk, Dmrtb1, Dmrtc1c1, Dmrtc1c2, Dnajb1, Dnmt3l, Dpp7, Dppa2, Dppa4, Dppa5a, Dynlt3, Ebp, Emilin1, Epb41l4a, Epha2, Erdr1x, Esx1, Ets1,
Etv1, Fabp3, Fgf8, Flvcr2, Fos, Fst, Fthl17c, Ftsj1, Fzd10, Galnt6, Gjb3, Glmp, Gm10123, Gm10177, GM15662, Gm28438, Gns, Gosr2, Gpkow, Gripap1, Grn, Gsdmd, Gsn, H13, Hacd2,
Hadhb, Hdac1, Hdac6, Hic2, Hira, Hmgn1, Hmgn2, Hoxb1, Hoxb2, Hoxb3, Hp1bp3, Hspb1, Id1, Igf2, Impa1, Kcnd1, Klhl13, Klhl22, Krt7, Lamp1, Lars2, Lefty2, Lgals1, Litaf, Lsg1,
Lztr1, Magea9, Mapk1, Mbd2, Mfsd1, Mmp2, Mob3a, Mrps18a, Mrps6, Mrto4, Mvp, Mycl, Myof, Naa60, Nagpa, Ncbp2, Nkx1-2, Notum, Npm3, Nr5a2, Ntn1, Nubp1, Nudt10, Nudt11, Nudt16l1,
Nxf7, Nynrin, Ogfr, Oser1, Otud5, Pde4d, Pdgfa, Pdgfra, Pdxdc1, Pink1, Pip4k2c, Plac1, Plp2, Porcn, Ppp1r3f, Pqbp1, Praf2, Pramel13, Prickle3, Psd4, Psma5, Psmb4, Psmd2, Ptdss1, Ptdss2,
Pmp22, Tns1, Rbm3, Renbp, Rhox5, Rhox6, Rhox9, Ripk3, Rnaset2a, Rpl22l1, Rpl24, Rplp1, Rtl8a, Rtl8c, Sack1h, Scly, Senp5, Septin9, Sgpl1, Shroom4, Slc15a2, Slc25a4, Slc25a5, Slc35a2, Slc38a5,
Slc44a5, Slc49a4, Sohlh2, Sp8, Sprr2a1, Spry3, Sptssa, Stk40, Suv39h1, Synpo, Syp, T, Tagln, Tbc1d25, Tchh, Tcn2, Tfe3, Tgm2, Timm17b, Tmem176a, Tmlhe, Tmprss2, Tnfrsf19, Tpd52l1, Trap1,
Trav6-3, Trim35, Trmt2a, Trpm1, Tspan2, Ttc13, Uap1l1, Ube2l3, Ubn1, Ufd1, Umps, Unc5b, Usp27x, Vasp, Vim, Vps11, Vps26c, Was, Wdr13, Wdr45, Wnt3a, Xk, Yeats2, Zfp1004, Zfp503
